BRD-K33953218
Homo sapiens, Harmonizome dataset LINCS L1000 CMAP Chemical Perturbation Consensus Signatures

Set type: small molecule perturbation
Association: gene-small molecule associations by differential expression of gene following small molecule perturbation
Measurement: gene expression by L1000 assay

Increased expression (252):
VPS35, IDO1, WDR45B, RNF130, BPHL, TXK, TXLNA, TFF3, CSF2RB, PRRG4, PLEKHO2, GNS, VPS33A, RNF122, SLC61A1, ANAPC5, MYL6, ECI2, ESYT1, CD63, LGALS2, GIMAP5, IRF1, GNRHR, KIAA0319L,
ADRM1, P2RY14, GPN2, IGF2R, TBC1D30, CLIC1, RRAGC, SEC14L5, PID1, MTCH1, ECHDC2, RTF2, KAT6A, MOGAT2, MSRA, DENND2D, TMEM144, LASP1, TMEM176A, KLRK1, APOL2, UBE2J1, HEY2, PHF24, CTAGE1,
COMMD9, VAMP1, HNRNPA1, TMEM176B, AGO1, SLC25A38, MECR, FN3KRP, USP3, PHIP, SLC18A2, ZSCAN16, BABAM1, PRDM4, LAMP1, RIPK1, EEF1A1, ASAP2, HEXA, PIAS4, TIAM2, TMEM258, ORC1, PRKACB, PABPC4,
RAB22A, HMG20B, TLR8, MCTP1, VPS8, AIFM1, EXT2, CDC16, HLA-E, ESR1, ZNF695, SV2C, MMUT, P2RY13, SYT1, TMEM147, CEP131, MRAP, CCND1, LAX1, MMRN2, SERF2, FAABTP, AJAP1, CASC3,
TMEM39B, PSMD9, SCGB1D2, BSDC1, PLD1, BTN2A2, ABCF1, TRIM44, RNF41, MAST2, CBX7, POLR2A, C1orf115, TPMT, LONP2, NPY1R, DPM3, RNF144A, BMS1, PIK3C3, DFFB, SMPDL3B, EPB41L3, MS4A2, EDEM2,
STX18, THADA, DYNC1LI2, CORO1B, MYG1, ECHDC3, ZNF426, AACS, XKR8, RPL37A, DPP8, ATP5F1B, FKBP2, MARCHF8, DDX42, FOXO3, TBCB, BTN3A1, SECTM1, NPVF, ACVR1B, JUP, CD96, MOBP, GZMB,
CAMTA1, OAZ2, FOXJ2, MLXIP, PTGDR, NDUFS3, GNAT3, TTC21B, STIMATE, P2RX4, PIMREG, TMEM222, ELOB, ZNF667, SLAMF7, VPS37C, VAV3, NELFE, ACTR8, RND1, TRIM27, LIMK2, FRAT2, MOG, PAK3,
GIPC2, RERE, ATG101, OTOR, DDAH2, RNPS1, SAP30BP, TAPBPL, FLT1, NDUFA1, GPATCH1, TMEM184B, THTPA, SF3A1, EHD3, COX6A1, SRSF4, MCCC1, GLA, KHDRBS1, CYRIA, CAPNS1, AP2S1, MICU1, CPQ,
FASLG, BMX, CAVIN2, RGL1, QDPR, ZNF189, NDUFV1, SPAG7, NELFA, NAA60, AOAH, GZMA, IL18RAP, ZW10, TRIT1, DSTYK, ABCB9, PGBD5, GLS2, TIMELESS, PUM1, ZFP36L2, MAPK14, GPRC5D, AFG3L2,
HOMER2, AP3M2, CAMK2B, SGSH, CDK12, LDB2, DPYSL4, TMEM186, PSME2, KCNS3, TENT5C, YOD1, FKBP15, DYSF, PWP1, ADRA2A, EXOSC10, DNPEP, SIRAL2, PSMD3, C6orf47, PEG3, SCGB2A1, MAP6D1, XCR1,
NEO1, CD320

Decreased expression (263):
S100A4, ODF1, LOX, ODAM, ITGB2, FCER2, EPCIP, CETN3, POLG2, CAAP1, PSCA, ITGAV, GPR75, MN1, CACNG5, CST8, RUNX3, CPLANE1, ADAM20, WNT16, LYPLA1, AGFG2, GRIA1, ENTR1, ADAM12,
CCND2, ATP7A, CACNB4, BBOF1, SMARCA5, KLHL1, TMEM267, PHF7, SMCP, PPAT, TMSB10, PRELID3B, OBSCN, AGGF1, FZD3, NME1, POSTN, PHKG1, NFIX, PAICS, OR10C1, PFKFB4, SLC5A5, N4BP3, SLC4A7,
PGK1, SKI, TAF1C, FGFR2, VAMP7, DLX4, TWIST1, DZANK1, COL1A2, CATSPERZ, ID3, SLC30A5, MMD, SNAI1, MEGF6, PDE6G, IPO5, SPTSSA, MAP3K19, AKR1C2, COL3A1, ZFP37, GRIN1, GPR37L1, SH2D4A,
HSPB7, EPHB1, SPAG8, PDHA2, NTF3, PYY2, ARHGAP12, ERBIN, PSG5, PROP1, PTGER1, C4BPB, TANC2, DIO2, TRAF4, RB1, SIGLEC8, TRIM5, LPAR2, FZD7, GFAP, TACR3, FPGS, ADCY7, FNDC8,
H2AC14, MXRA7, TNFRSF8, CUX2, CCNK, HAND1, RGS14, DLX6, HTR1D, SRGN, IL36A, SLC7A6, ELN, PRM1, HP, KCNIP1, SLC2A5, TSSK1B, PRR4, ZNRF4, TAGLN, SPEG, LTA, ACTA2, FLT3LG,
UBL3, HTR1B, ACTC1, PTBP3, IFI30, VPS72, UCN, LIN7A, BARX2, IKZF2, ALPP, NR2E1, CEP55, CRB1, DDX31, KDELR2, ZNF334, TULP1, SLC1A3, HIF1A, TRIM31, SGCE, SIPA1L1, FHL1, COL5A1,
MUSK, AVPR1A, TEX13B, TTC9, CCN5, RNF19A, WNT2B, OLR1, RARRES1, STAM2, PIN1P1, GJA1, PIK3R1, GFRA2, PNMA2, FGF14, PAGE1, RHOBTB3, TAGLN2, SEC14L2, USP20, BRWD1, IFI44, VGLL3, HTR3B,
NIPBL, TLK1, COPZ2, MRC2, MARCHF6, DDX60, NPPB, CRYBG2, AHR, COLQ, EEA1, CD37, ARHGEF38, DNAAF11, SYCP1, LOC155060, FUT7, SYNDIG1, NCF2, NSMF, GRAMD2B, PAPPA, BMP1, TFDP3, CDA,
TMEM106B, ARHGAP28, SIRT4, JAM2, CAD, COX7A1, EDA2R, PRB1, CYRIB, DNAJC15, CROT, SERHL2, ZNF276, ARF4, UBE2K, TPM2, APOC3, GJB4, TSPAN32, PRAMEF12, DUSP2, PRB3, SASH3, METAP1, CAV2,
CEMIP, PSD4, GMIP, PMS2P5, HAMP, TSNAXIP1, BMPR1A, OXTR, ABCA4, PDZK1, UBR5, NKX6-1, SLC6A9, TAF7L, RSPH6A, ERH, TRPM2, POU3F2, SPANXD, ADAM8, MCCC2, G0S2, SIM2, MYCNOS, PPP1R13L,
PMPCA, GOLPH3, FOXC1, GRIK4, SCARA3, RIDA, WNT5A, TNFRSF4, CAMK4, GABRE, TGM4, GATM, ATP12A
